Organism: Homo sapiens
Source: Harmonizome dataset Carcinogenome Chemical Perturbation Carcinogenicity Signatures
Set type: small molecule perturbation
Association: gene-small molecule perturbation associations by differential expression of gene following small molecule perturbation
Measurement: gene expression by L1000 assay

Increased expression (79):
- E2F2 (E2F transcription factor 2)
- UBQLN2 (ubiquilin 2)
- NUCB2 (nucleobindin 2)
- KCNK1 (potassium two pore domain channel subfamily K member 1)
- MTHFD2 (methylenetetrahydrofolate dehydrogenase (NADP+ dependent) 2, methenyltetrahydrofolate cyclohydrolase)
- TIMP2 (TIMP metallopeptidase inhibitor 2)
- CGRRF1 (cell growth regulator with ring finger domain 1)
- TRIB3 (tribbles pseudokinase 3)
- EIF4EBP1 (eukaryotic translation initiation factor 4E binding protein 1)
- ADGRE5 (adhesion G protein-coupled receptor E5)
- CHN1 (chimerin 1)
- CLPX (caseinolytic mitochondrial matrix peptidase chaperone subunit X)
- RRAGA (Ras related GTP binding A)
- PCK2 (phosphoenolpyruvate carboxykinase 2, mitochondrial)
- GSTZ1 (glutathione S-transferase zeta 1)
- NFKBIE (NFKB inhibitor epsilon)
- SNAP25 (synaptosome associated protein 25)
- MBNL2 (muscleblind like splicing regulator 2)
- INPP1 (inositol polyphosphate-1-phosphatase)
- MAMLD1 (mastermind like domain containing 1)
- DNAJB2 (DnaJ heat shock protein family (Hsp40) member B2)
- SLC35B1 (solute carrier family 35 member B1)
- PHGDH (phosphoglycerate dehydrogenase)
- ZW10 (zw10 kinetochore protein)
- LYN (LYN proto-oncogene, Src family tyrosine kinase)
- TM9SF2 (transmembrane 9 superfamily member 2)
- CASP2 (caspase 2)
- CYCS (cytochrome c, somatic)
- AXIN1 (axin 1)
- HERC6 (HECT and RLD domain containing E3 ubiquitin protein ligase family member 6)
- CCP110 (centriolar coiled-coil protein 110)
- CXCL2 (C-X-C motif chemokine ligand 2)
- ABHD4 (abhydrolase domain containing 4, N-acyl phospholipase B)
- CCNH (cyclin H)
- TMED10 (transmembrane p24 trafficking protein 10)
- CCL2 (C-C motif chemokine ligand 2)
- GARS1 (glycyl-tRNA synthetase 1)
- DIPK1A (divergent protein kinase domain 1A)
- SARS1 (seryl-tRNA synthetase 1)
- CCNA1 (cyclin A1)
- DYRK3 (dual specificity tyrosine phosphorylation regulated kinase 3)
- TXNRD1 (thioredoxin reductase 1)
- EPHA3 (EPH receptor A3)
- TERF2IP (TERF2 interacting protein)
- PRKAA1 (protein kinase AMP-activated catalytic subunit alpha 1)
- ABL1 (ABL proto-oncogene 1, non-receptor tyrosine kinase)
- DDIT4 (DNA damage inducible transcript 4)
- TRAK2 (trafficking kinesin protein 2)
- LCN2 (lipocalin 2)
- UFM1 (ubiquitin fold modifier 1)
- TUBB6 (tubulin beta 6 class V)
- NPDC1 (neural proliferation, differentiation and control 1)
- GLRX (glutaredoxin)
- COPG1 (coat protein complex I subunit gamma 1)
- ARFIP2 (ARF interacting protein 2)
- KIF5C (kinesin family member 5C)
- NSDHL (NAD(P) dependent 3-beta-hydroxysteroid dehydrogenase NSDHL)
- PIK3C2B (phosphatidylinositol-4-phosphate 3-kinase catalytic subunit type 2 beta)
- TSPYL4 (TSPY like 4)
- EVL (Enah/Vasp-like)
- CHAC1 (ChaC glutathione specific gamma-glutamylcyclotransferase 1)
- PIGT (phosphatidylinositol glycan anchor biosynthesis class T)
- LOC128125814 (uncharacterized LOC128125814)
- NUDT9 (nudix hydrolase 9)
- EGR1 (early growth response 1)
- VWA1 (von Willebrand factor A domain containing 1)
- R3HCC1L (R3H domain and coiled-coil containing 1 like)
- TRIB1 (tribbles pseudokinase 1)
- AARS1 (alanyl-tRNA synthetase 1)
- RFXAP (regulatory factor X associated protein)
- FAM8A1 (family with sequence similarity 8 member A1)
- DRAP1 (DR1 associated protein 1)
- VGLL4 (vestigial like family member 4)
- ITCH (itchy E3 ubiquitin protein ligase)
- DUSP6 (dual specificity phosphatase 6)
- PLOD3 (procollagen-lysine,2-oxoglutarate 5-dioxygenase 3)
- RNF103 (ring finger protein 103)
- YOD1 (YOD1 deubiquitinase)
- JADE2 (jade family PHD finger 2)

Decreased expression (53):
- ADI1 (acireductone dioxygenase 1)
- CDC25B (cell division cycle 25B)
- DSG2 (desmoglein 2)
- CDC20 (cell division cycle 20)
- CCNB1 (cyclin B1)
- PCNA (proliferating cell nuclear antigen)
- ISOC1 (isochorismatase domain containing 1)
- AURKB (aurora kinase B)
- PSRC1 (proline and serine rich coiled-coil 1)
- CASP7 (caspase 7)
- DERA (deoxyribose-phosphate aldolase)
- ZDHHC6 (zDHHC palmitoyltransferase 6)
- CDK1 (cyclin dependent kinase 1)
- ST6GALNAC2 (ST6 N-acetylgalactosaminide alpha-2,6-sialyltransferase 2)
- MYBL2 (MYB proto-oncogene like 2)
- PLK1 (polo like kinase 1)
- MELK (maternal embryonic leucine zipper kinase)
- DNAJA3 (DnaJ heat shock protein family (Hsp40) member A3)
- NFKBIA (NFKB inhibitor alpha)
- POLE2 (DNA polymerase epsilon 2, accessory subunit)
- LBR (lamin B receptor)
- HAT1 (histone acetyltransferase 1)
- SUV39H1 (SUV39H1 histone lysine methyltransferase)
- TOP2A (DNA topoisomerase II alpha)
- LDHD (lactate dehydrogenase D)
- STMN1 (stathmin 1)
- S100A4 (S100 calcium binding protein A4)
- LSM6 (LSM6 homolog, U6 small nuclear RNA and mRNA degradation associated)
- ICAM3 (intercellular adhesion molecule 3)
- CCNA2 (cyclin A2)
- CCNB2 (cyclin B2)
- FBXL12 (F-box and leucine rich repeat protein 12)
- CHMP4B (charged multivesicular body protein 4B)
- BIRC5 (baculoviral IAP repeat containing 5)
- ITGB3BP (integrin subunit beta 3 binding protein)
- AMDHD2 (amidohydrolase domain containing 2)
- POLR1A (RNA polymerase I subunit A)
- PPOX (protoporphyrinogen oxidase)
- NFIL3 (nuclear factor, interleukin 3 regulated)
- ITGAE (integrin subunit alpha E)
- RBM15B (RNA binding motif protein 15B)
- ID2 (inhibitor of DNA binding 2)
- PCCB (propionyl-CoA carboxylase subunit beta)
- PLEKHJ1 (pleckstrin homology domain containing J1)
- CLEC10A (C-type lectin domain containing 10A)
- SMC4 (structural maintenance of chromosomes 4)
- GDPD5 (glycerophosphodiester phosphodiesterase domain containing 5)
- BUB1B (BUB1 mitotic checkpoint serine/threonine kinase B)
- DCLRE1A (DNA cross-link repair 1A)
- TCERG1 (transcription elongation regulator 1)
- NUP37 (nucleoporin 37)
- B4GAT1 (beta-1,4-glucuronyltransferase 1)
- MSH2 (mutS homolog 2)

Set: CRCGN012_HEPG2_24H:I20
cyclosporin-a 9.98 um perturbation at 24 h in HEPG2 (Carcinogenome)
